GFI1
Homo sapiens, Harmonizome dataset LINCS L1000 CMAP CRISPR Knockout Consensus Signatures

growth factor independent 1 transcription repressor. This gene encodes a nuclear zinc finger protein that functions as a transcriptional repressor. This protein plays a role in diverse developmental contexts, including hematopoiesis and oncogenesis. It functions as part of a complex along with other cofactors to control histone modifications that lead to silencing of the target gene promoters. Mutations in this gene cause autosomal dominant severe congenital neutropenia, and also dominant nonimmune chronic idiopathic neutropenia of adults, which are heterogeneous hematopoietic disorders that cause predispositions to leukemias and infections. Multiple alternatively spliced variants, encoding the same protein, have been identified for this gene. [provided by RefSeq, Jul 2008] (NCBI Entrez Gene Database, 2672)

Link: https://ncbi.nlm.nih.gov/gene/2672
Set type: gene perturbation
Association: gene-gene associations by differential expression of gene A following perturbation of gene B
Measurement: gene expression by L1000 assay

Increased expression (250):
MGP, RPS4Y1, GRB7, TPD52L1, GPRC5B, RGCC, PRPF4, TIMM9, SPON1, PCK1, PLN, PITX1, BTF3P11, CNN1, CXCL12, GREM1, PCP4, AK4, COQ8A, DES, ZMIZ1, CA2, MXRA5, AHCY, IMPDH2,
H2AC25, FZD5, DLK1, MYB, STOM, CLDN3, MYH11, BBOX1, ESR1, CD200, PHYH, CFI, EMX2, POSTN, PXMP2, MAMLD1, COL15A1, CYP1B1, MMP12, KCNJ8, DEPTOR, PDCD4, ACTG2, HES1, IGFBP2,
IGFBP5, CD52, PTGIS, LMOD1, H2AC8, CTSZ, MCAM, NHERF1, IL17RB, SULF1, HLA-DQA1, COMP, CHKB, KLK11, DOK5, HSD11B1, PBX1, SINHCAF, SELENBP1, SERPINB1, DDAH2, PCLAF, CRIP1, GALNT6, GYPC,
PLGRKT, CFB, ANXA3, ACTC1, RBM47, PCNA, RAB21, ARL4A, TGM2, CCN2, CLDN10, APOLD1, SNRPD1, SORBS1, DACT1, ALDH5A1, ARID4A, LTF, NIPSNAP1, IARS2, PCTP, C1QBP, TNC, IQCK, TNNT1,
PHLDA1, TYMS, TFF3, TFRC, TLK2, B3GNT2, SEPHS1, RHOB, MFAP5, BCL2A1, FILIP1L, SCGB2A1, CRABP2, ADGRE5, CDC45, NME4, CKS2, H1-10, PCCA, SLCO2A1, PYCARD, HSD17B8, ACTA2, NRIP1, VEGFA,
PLCB4, SNRPE, MB, INHBA, IL33, SCAND1, TESC, CHI3L1, UCP2, BTG1, KCNN4, HSPB7, MYL9, WFDC1, GINS2, MRS2, LDB3, TUBB6, COX7A1, PDLIM3, TRAPPC2L, SLC25A6, ACOX2, IDH2, RSL24D1,
MRPS16, MZT2A, RELN, TMPRSS4, OXTR, CLIC5, RCAN1, ASMTL, LSM5, GLUL, CSRP2, PEG10, AMACR, TP53, TOM1L1, HOXD3, CIAO3, PER2, ASPM, SERPINB8, KIF20A, EPHX2, PDCD6, PLEK, ENPP2,
THEMIS2, SDC2, NIBAN1, KIF14, C1orf54, NEDD9, BID, SORBS2, PUF60, STK38L, CPE, THBS2, RPP38, DNAJB4, TREM1, TNFSF13B, EYA2, NUP37, CAND1, RAB27A, VDAC1, CHRDL1, CHPT1, DAAM1, SEMA3F,
CSGALNACT1, SCD5, COX7B, FZD10, RPS14P3, RARRES2, CCDC85B, PLEKHF2, SPAG7, IL6, TMEM38B, SHLD2, ECI1, ZFP36, FHL1, TOR1A, SLC17A3, RXYLT1, SNHG32, VTN, MRPS28, NAT1, TTN, MRPL57, CYP2E1,
PTGER3, SPDEF, CYP4F3, HYAL1, TXN, MKNK1, THBD, A2M, UXT, MREG, PLCXD1, CALB1, CPT1A, KCTD3, AIFM1, MCM6, ATF3, PCK2, COG2, NDUFAB1, NEK2, CEACAM1, PNN, ACAT1, RGS10

Decreased expression (248):
DNAJA3 AQP3 XIC BEX1 IFI6 APLP2 RHOBTB3 KRT17 KRT5 CCDC92 ERBB2 IGF2BP3 CXCL14 CD9 EIF5A IFI44L NRGN MMP7 EXT1 DAPK1 KLHL21 SERPINB2 PLAT WLS TMEM45A
ENC1 PDLIM2 FEZ1 PRKAR2B PRSS3 NOTCH2 KRT14 MT1E LY6E HMOX1 MAOA GBP1 ITPRID2 ADM MLLT11 CLTB MIA CAST S100A2 DLX2 PLS3 IFI44 NBPF10 GSTM3 FSD1
TMEM158 ANKMY2 FKBP1B NVL JCHAIN SNAP25 CPB1 ADGRG6 BEX3 QPCT KAZN NOTCH2NLA LAPTM4B EEF1A2 ITPR3 COG5 SFN GALC ADCY1 FEZ2 BMI1 VCL PF4 NELL2 NPTX2
ANXA10 SH3BGRL3 RERE QSOX1 CCNF IGSF3 UBR4 NSF LPIN1 DNAJC12 VNN1 RELB PPBP CXCL13 NAV3 INA DHRS2 PKP1 COL9A3 PARP12 RSAD2 TGFBI GNAS CXADR ISG15
ALOX15B COL4A5 GJA1 PRKAG2 SV2B XPNPEP1 SPINK2 PLBD1 CTSE SDC1 SYT1 IL13RA2 PCDH9 OAS3 GNA15 UCHL1 RTN3 LDOC1 EMP3 RXRA ST3GAL5 SIDT2 PGGHG CHGB HK2
EFHC1 BTN3A2 OS9 CCDC86 HSD17B2 ADAM10 VPS72 COL4A6 SLC34A2 RIGI RABGAP1L CHST1 TNFSF4 NFAT5 IFIT3 PRKCZ PSRC1 BIRC3 CD59 MAST4 OAS1 STMN2 FSTL1 LMO3 EIF4G3
RTN2 FABP5 FAM3C ANXA5 CAPZA1 NPC2 WSB2 ANGPT1 TSLIG3A MICALL1 PLCB3 MAGEA3 PKIA CDA PLD3 GFOD3P GLRB IFIT1 LDHA SH3GLB1 APLP1 ERAP2 CDK13 MAFB ACAD8
CYP26B1 SFXN3 NUDT11 AP1S2 SLC25A24 ADD3 STT3A MICAL2 ATP8B1 CASP2 TXNRD1 RIMS3 CDH11 DLX5 SLC35G2 FABP7 TGFB1 JAM3 DPYSL2 ARNT2 ABCD3 KRT13 GSTA4 S100A11 KRT2
SOD2 UTRN MSRA MX2 ABHD17A DGKZ RHOBTB2 TRIM29 COLEC12 CXCL5 LOXL2 UPK1A TAX1BP3 LORICRIN PSMD2 TBCB PKM NADK DDX60 RABAC1 ATP1A1 BSCL2 ABLIM3 PNMA2 FXYD3
MT1X EPHB6 ZEB2 LPAR1 DUSP7 FN1 GLIPR1 GNG12 PRDX1 NRN1 MFAP3L F2RL1 MBOAT7 GLCE KIAA0513 ARHGEF40 PFN2 VAMP3 LAMC1 MAGEC2 PLXNB2 MAGEC1 AHCYL2
